MTG2
Homo sapiens, CM4AI KOLF21J CRISPRi Gene Perturbation Atlas, Harmonizome

Up-regulated genes (255):
OSGIN1, CEP295NL, EPB41L4A, COPA, STEAP4, FBF1, PAPSS1, PNMA6F, GLYAT, MARCHF5, PTPRQ, C3AR1, SMPD1, CNPY3, PROB1, GPC2, GTSF1, ZNF467, SP1, STAR, BTF3, GARIN5B, CAMK2A, SCN10A, TRIM15,
CABP7, CAPN11, RNF216, USP35, RHOC, CCN5, OR2L2, SEC11A, POLR3C, SLC25A29, CASQ1, PNLIPRP3, B4GALNT2, CEACAM8, TRIM55, AQP8, ZMAT3, CSNK2A3, RPL9, IL10, NEUROD1, DRC5, ESS2, SLN, MSMP,
IL12A, TRIM29, WFDC12, PDIA2, CHRNA6, HBA2, CRH, NMRK2, SERPINB7, MAS1, ADIRF, HEPACAM, SRD5A2, MYLK2, ARHGEF15, EPYC, SHKBP1, VAT1L, UTS2R, PRDM8, FZD1, PXT1, NKAPL, ATP13A2, ALLC,
ABCB11, GSTM5, ARF3, GSTT2, ALDH1B1, TMPRSS12, C1orf162, ALOX15B, LIPK, ADGRG7, ARL6, BCR, SLX1A, HBQ1, SRRM3, SLC9A1, THSD1, IRX4, GMEB1, MDFIC2, GALR3, RNF224, IMPDH2, NYX, RAP2A,
TIMM13, RAB41, TMEM184A, ANKRD40, ELOVL3, KASH5, MYOC, CLVS1, CTNNA3, FN3KRP, PAK5, CFAP184, DGKB, TMEM45B, TG, HEY1, SPEGNB, IFNE, OR2AT4, ACSM4, RSPH4A, PCDHA8, SRP14, MYOG, KAT2B,
HKDC1, PLBD2, ABCA4, DSG1, C5orf63, FAM240A, XPNPEP2, ITGA8, HS3ST6, C5orf52, MTCH1, CCNB3, SDR16C5, MTBP, C9orf57, PABPC4, RHOXF2, MYBPHL, SLC50A1, VAV1, PTGS2, NOVA1, CLEC4G, RHOXF2B, TTC16,
SLC25A5, IL17B, FGR, FOXE3, DRAM1, PTK6, PPP1R27, MEDAG, NIT1, TCF3, MYOZ2, PSAP, VWA7, KLLN, KEAP1, QRFP, GIMAP8, CHIT1, IL40, TNFSF12, TSPAN3, GNAT3, RPL11, MYH7, EMX2,
ERAP2, EBLN1, GAL3ST4, MR1, GABRR1, CD79A, FOXL1, GJA9, C14orf39, YIPF7, FPR1, RASA4, ST18, MFAP5, CHRAC1, FCGRT, RIPOR2, RRAD, ARL13A, SLAMF1, OR10A3, KCNS1, IL19, FLT1, SSX3,
TMED10, PCDHB7, PCDHB11, SULT2A1, SMIM45, GATA3, IL2RA, ZNF575, CSAG2, DOK2, NPBWR1, BMP3, LONRF2, C8orf90, OR2A1, THOC2, SP100, ABI3, NRAP, AP3M2, MS4A15, GBP6, UGT2B15, GTPBP3, PPCDC,
ATOH8, OPN5, CFAP119, PPP1R14C, MKRN3, SQOR, PCSK1N, OR5P2, CNTF, OR11G2, TBC1D9B, NLRP3, ZSCAN4, TRIM37, PRR18, WDR5, GOLGA6L7, UGT1A9, PCDHAC2, GOT1L1, SLC35F5, KLF17, BTBD19, THOP1, CYP4A11,
CXCR6, CHRND, POTEJ, SFXN2, CATSPERZ
